# RPL26L1

Organism: Homo sapiens
Source: CM4AI KOLF21J CRISPRi Gene Perturbation Atlas, Harmonizome

Up-regulated genes (204):
ABCG8, ADAM12, AJM1, AK4, AKR1C2, ALOX15B, AMDHD1, AMIGO3, ANKRD30B, APOA2, APOA5, ARL4A, ART1, ASB15, ASB9, ATG9B, BAIAP3, BAP1, BGN, BRICD5, C11orf91, C1orf202, C20orf204, C5orf52, CACNG1,
CASQ2, CBFA2T3, CCDC27, CCDC42, CCDC89, CCDC92, CCN5, CD14, CD274, CD48, CDK8, CH25H, CHRDL2, CHTF8, CLCNKB, CLEC5A, CLXN, CMPK2, CNGB1, CNTN6, COLEC10, COX7A1, CPSF4L, CTNNA3, DHX35,
DMWD, DNAH12, DNASE1L2, DPEP1, DRC1, EBLN1, EDN1, EIF4EBP1, ELAVL4, EMC6, EPPIN, EQTN, ESD, EVI2A, EVPLL, FAM167A, FAM90A26, FOSB, FOXJ1, FOXN1, FRG2C, GAD1, GAL3ST2, GGTA1, GK3,
GNAT3, GOLGA6L4, GOLGA8T, GPR78, GRAPL, GSDMA, GUCY2F, H2BC3, H3C13, HLA-DPA1, HRG, HRH3, HSPA5, IBSP, IGSF10, IL1R1, IL5, INO80C, IRX4, ISL2, ISLR2, KIF12, KIF2B, KLHL6, KRT17,
LAG3, LAMP5, LNX2, LRG1, LRP2, LRP5, LRRC10B, LRRD1, LRRN4, MAGIX, MAP3K19, MROH5, MUCL1, MYEOV, MYL5, NCOA6, NICOL1, NKAIN1, NLGN1, NME9, NPAS4, NPIPB9, NR1H2, NRGN, NRN1,
NUDT16L1, NUTM2B, OIT3, OPRK1, OR14A2, OR2AG1, OR4N2, OR52E5, OR52H1, OVOL3, PAX3, PCDH12, PCDHA11, PCDHGA11, PCDHGA7, PDCD1, PDF, PEMT, PF4V1, PGAM1, PGM5, PLA2G12B, PLCD4, PLVAP, PON1,
PPAN, PPP1R1A, PRDM1, PRELP, PSG8, RASAL3, RDH5, REG1A, RNF128, RORC, RSPH4A, RXFP1, SBK3, SCNN1D, SCRG1, SERINC4, SLC12A5, SLC16A6, SLC22A8, SLC25A41, SLC5A6, SMARCC2, SMIM41, SMS, SPAM1,
SPEM2, SPMIP1, SST, STK11, TAS1R3, THSD1, TICAM1, TLR4, TMEM176A, TMPRSS7, TOMM20L, TRPV5, TTC16, TTLL2, TTR, UBE2Q1, UBE2S, UBQLNL, UNC93A, USH1G, VCX3A, WFDC9, WLS, WNT3A, WTIP,
YIPF7, ZNF441, ZNF568, ZNF592
